Gene set: Prestwick-920-6497
Species: Homo sapiens
Database: Harmonizome dataset CMAP Signatures of Differentially Expressed Genes for Small Molecules
Set type: small molecule perturbation
Association: gene-small molecule associations by differential expression of gene following small molecule perturbation
Measurement: gene expression by microarray

Increased expression (98):
- PSMB1 (proteasome 20S subunit beta 1)
- POM121 (POM121 transmembrane nucleoporin)
- LY9 (lymphocyte antigen 9)
- JPH3 (junctophilin 3)
- RAB3IL1 (RAB3A interacting protein like 1)
- GRM2 (glutamate metabotropic receptor 2)
- DICER1 (dicer 1, ribonuclease III)
- WNT2B (Wnt family member 2B)
- ELOVL5 (ELOVL fatty acid elongase 5)
- PRUNE2 (prune homolog 2 with BCH domain)
- WDR91 (WD repeat domain 91)
- IRF4 (interferon regulatory factor 4)
- SP100 (SP100 nuclear body protein)
- SP1 (Sp1 transcription factor)
- DCAF11 (DDB1 and CUL4 associated factor 11)
- SLC30A3 (solute carrier family 30 member 3)
- KRIT1 (KRIT1 ankyrin repeat containing)
- SRSF1 (serine and arginine rich splicing factor 1)
- BAZ2A (bromodomain adjacent to zinc finger domain 2A)
- CRYBG2 (crystallin beta-gamma domain containing 2)
- NSUN6 (NOP2/Sun RNA methyltransferase 6)
- MPPE1 (metallophosphoesterase 1)
- ANG (angiogenin)
- FLJ11292
- DKK3 (dickkopf Wnt signaling pathway inhibitor 3)
- N4BP2L2-IT2 (N4BPL2 intronic transcript 2)
- MTA1 (metastasis associated 1)
- QSER1 (glutamine and serine rich 1)
- TRIM2 (tripartite motif containing 2)
- BCKDHB (branched chain keto acid dehydrogenase E1 subunit beta)
- SYNE3 (spectrin repeat containing nuclear envelope family member 3)
- RAPGEF4 (Rap guanine nucleotide exchange factor 4)
- RCAN1 (regulator of calcineurin 1)
- CD58 (CD58 molecule)
- SLC15A1 (solute carrier family 15 member 1)
- DNAJB4 (DnaJ heat shock protein family (Hsp40) member B4)
- CADM4 (cell adhesion molecule 4)
- AQP1 (aquaporin 1 (Colton blood group))
- BICC1 (BicC family RNA binding protein 1)
- AKAP8L (A-kinase anchoring protein 8 like)
- MAX (MYC associated transcriptional regulator X)
- MATK (megakaryocyte-associated tyrosine kinase)
- FPR1 (formyl peptide receptor 1)
- DGCR8 (DGCR8 microprocessor complex subunit)
- KCNQ2 (potassium voltage-gated channel subfamily Q member 2)
- BBLN (bublin coiled coil protein)
- ITIH2 (inter-alpha-trypsin inhibitor heavy chain 2)
- MIER2 (MIER family member 2)
- DTX2 (deltex E3 ubiquitin ligase 2)
- ASAP3 (ArfGAP with SH3 domain, ankyrin repeat and PH domain 3)
- KSR1 (kinase suppressor of ras 1)
- MMP13 (matrix metallopeptidase 13)
- HMG20B (high mobility group 20B)
- MTHFR (methylenetetrahydrofolate reductase)
- TSHR (thyroid stimulating hormone receptor)
- CUZD1 (CUB and zona pellucida like domains 1)
- CACTIN (cactin, spliceosome C complex subunit)
- ZNF318 (zinc finger protein 318)
- PCOTH (prostate and testis expressed opposite C1QTNF9B and MIPEP)
- ROCK2 (Rho associated coiled-coil containing protein kinase 2)
- PRKD1 (protein kinase D1)
- CHRNA10 (cholinergic receptor nicotinic alpha 10 subunit)
- CYP2W1 (cytochrome P450 family 2 subfamily W member 1)
- CALB2 (calbindin 2)
- NCOR2 (nuclear receptor corepressor 2)
- HSPA1L (heat shock protein family A (Hsp70) member 1 like)
- ADPRM (ADP-ribose/CDP-alcohol diphosphatase, manganese dependent)
- PSD3 (pleckstrin and Sec7 domain containing 3)
- DOCK9 (dedicator of cytokinesis 9)
- H2BC4 (H2B clustered histone 4)
- CTRL (chymotrypsin like)
- KLRG1 (killer cell lectin like receptor G1)
- DRD2 (dopamine receptor D2)
- EPHB2 (EPH receptor B2)
- TAPBP (TAP binding protein)
- GREB1 (growth regulating estrogen receptor binding 1)
- PATZ1 (POZ/BTB and AT hook containing zinc finger 1)
- C19orf73 (chromosome 19 open reading frame 73)
- BCL2 (BCL2 apoptosis regulator)
- ZNF37BP (zinc finger protein 37B, pseudogene)
- CDKN2D (cyclin dependent kinase inhibitor 2D)
- MUSK (muscle associated receptor tyrosine kinase)
- TLR2 (toll like receptor 2)
- FOXF1 (forkhead box F1)
- REM1 (RRAD and GEM like GTPase 1)
- SEMA6A (semaphorin 6A)
- ARHGEF17 (Rho guanine nucleotide exchange factor 17)
- SAYSD1 (SAYSVFN motif domain containing 1)
- MST1 (macrophage stimulating 1)
- CASP10 (caspase 10)
- ZNF75D (zinc finger protein 75D)
- THNSL2 (threonine synthase like 2)
- GPR21 (G protein-coupled receptor 21)
- WDR62 (WD repeat domain 62)
- PTCH1 (patched 1)
- FBXW10B (F-box and WD repeat domain containing 10B)
- ZNF287 (zinc finger protein 287)
- ATRNL1 (attractin like 1)

Decreased expression (100):
TRAIP, CDKL3, CDH10, N4BP3, CYP26A1, ITGA10, ANKZF1, GTF2A1, NEDD4, TCHH, TNFRSF11A, ADGRG2, PER3, LTBP2, HOXA4, DSCAM, CEMIP, CHST8, HLA-DRB1, STK25, XRCC3, EMID1, PIM1, DOCK4, RNF2,
PARP16, UAP1L1, HIRA, GNG4, ENTPD5, PRRG4, H4C1, RHBG, RPL10L, TRPM4, UPP1, LMO2, PDE6B, PLD3, SDC3, KDM8, HMOX1, ACSS3, CFD, DFFB, DET1, PAFAH1B2, DOC2A, MTERF4, ZNF862,
AUTS2, RBL1, INF2, FAM120C, ARR3, STAG3L4, EAF2, NPFFR1, SH2B2, BFSP1, PRMT7, FAM30A, ABLIM3, CDON, PCDHB3, SLC25A28, VGF, KLHL25, ZNF573, RBM23, CGA, SPACA9, FXN, TINF2, ZSWIM1,
RIBC2, KLHL21, MBTPS2, EXD3, ITPKB, LZTR1, MAGI1, GATB, GARRE1, ZNF768, CTAGE9, IL17RA, ONECUT2, EGLN3, HYI, PIGL, MAPKBP1, ARID3B, IDI2-AS1, DYNC2H1, ZNF816, ZNF16, DYRK3, LRIG1, CALCOCO1
